# CPC019 HT29 6H-BRD-K46532897-10.0

Organism: Homo sapiens
Source: Enrichr library LINCS L1000 Chem Pert
Set type: genes differentially expressed after treatment with a drug or compound
Resource: https://clue.io/

Up-regulated or higher (20):
- ELP4 (elongator acetyltransferase complex subunit 4)
- GRTP1 (growth hormone regulated TBC protein 1)
- NAXD (NAD(P)HX dehydratase)
- DLGAP4 (DLG associated protein 4)
- ARRB2 (arrestin beta 2)
- DSG2 (desmoglein 2)
- CLPX (caseinolytic mitochondrial matrix peptidase chaperone subunit X)
- DLGAP1 (DLG associated protein 1)
- BATF (basic leucine zipper ATF-like transcription factor)
- FAM184A (family with sequence similarity 184 member A)
- DENR (density regulated re-initiation and release factor)
- ADAMTS2 (ADAM metallopeptidase with thrombospondin type 1 motif 2)
- FRS2 (fibroblast growth factor receptor substrate 2)
- KAZN (kazrin, periplakin interacting protein)
- CA12 (carbonic anhydrase 12)
- AP3S2 (adaptor related protein complex 3 subunit sigma 2)
- ABL1 (ABL proto-oncogene 1, non-receptor tyrosine kinase)
- APBB2 (amyloid beta precursor protein binding family B member 2)
- CENPM (centromere protein M)
- NOTCH1 (notch receptor 1)

Down-regulated or lower (20):
EPS8 USP15 NPBWR2 ABCE1 CDK7 PRPF4 L1CAM TBC1D1 HUS1 SLC29A1 PMP22 PRKCI IGHMBP2 PLCB3 SYNRG KCNJ12 HUNK NQO2 COX7C ITCH
